Organism: Homo sapiens
Source: Enrichr library LINCS L1000 Chem Pert
Set type: genes differentially expressed after treatment with a drug or compound
Resource: https://clue.io/

Up-regulated or higher (69):
ACKR3, AGR2, ATF3, ATF4, BHLHE40, C1R, CALD1, CD99, CDH11, CEACAM5, CEACAM6, CEMIP, CHAC1, CHN1, CHST15, COL11A1, COMP, CTSK, CXCL14, DDIT4, DKK3, DOCK4, DPEP1, DUSP4, EFNA1,
EMP1, ENPP1, FABP7, FZD10, GAS1, GPM6B, GPRC5A, HERPUD1, HOPX, IFITM1, IGFBP2, IGL, IRS2, ISG20, ITPRID2, JUN, KCNE4, KLF5, MAFF, MATN2, MMP1, MPZL2, MXRA5, NEBL, NOTCH1,
NRN1, PALLD, PCSK6, PLS3, PROS1, RUBCNL, S100P, SCUBE2, SERPINF1, SNAI2, SPARCL1, SULF1, SYBU, TCTA, TIMP3, TRIB3, TSC22D3, TSPAN6, TSPAN8

Down-regulated or lower (15):
- BEX1 (brain expressed X-linked 1)
- CA2 (carbonic anhydrase 2)
- CAMK2N1 (calcium/calmodulin dependent protein kinase II inhibitor 1)
- CD44 (CD44 molecule (IN blood group))
- CDC20 (cell division cycle 20)
- DBF4 (DBF4-CDC7 kinase regulatory subunit)
- DEFB1 (defensin beta 1)
- DPP4 (dipeptidyl peptidase 4)
- FAM3C (FAM3 metabolism regulating signaling molecule C)
- FAS (Fas cell surface death receptor)
- LOC100505650
- NETO2 (neuropilin and tolloid like 2)
- NKG7 (natural killer cell granule protein 7)
- RGS4 (regulator of G protein signaling 4)
- SLC39A8 (solute carrier family 39 member 8)

Set: LJP006 SKBR3 3H-PD-173074-10
